Gene list: CRCGN014_HEPG2_3H:H09
Species: Homo sapiens
Database: Harmonizome dataset Carcinogenome Chemical Perturbation Carcinogenicity Signatures
Description: withaferin-a 20.0 um perturbation at 3 h in HEPG2 (Carcinogenome)
Set type: small molecule perturbation
Association: gene-small molecule perturbation associations by differential expression of gene following small molecule perturbation
Measurement: gene expression by L1000 assay

Increased expression (1000):
PPARG, TIMM22, SHB, UBE2L6, STK10, NR1H2, MSRA, IL1B, TIMP2, IFNAR1, TRIM13, SATB1, CIAO3, RFNG, PPP1R13B, SLC27A3, PTK2B, CEBPD, DNMT3A, FUT1, GHR, NFKBIE, NOTCH1, IGFBP3, PRSS16,
NPDC1, BZW2, ARMCX5-GPRASP2, EMC10, BTK, LOXL1, HERC6, BPHL, TRAPPC6A, PIK3CA, ETS1, RAC2, ARL4C, SNX7, SQOR, TERT, RRS1, FEZF2, UBQLN2, PLP2, TRHDE, MUC1, DNM1, ZNF589, CORO1A,
GPATCH2L, PLA2G4A, EDN1, PTPRK, ST3GAL5, BCO1, SOX2, GAS6, MAMLD1, ICAM5, BUB1B, INPP4B, CCNA1, PRKCQ, ITFG1, ARMCX4, HOXB8, CEBPZ, KERA, RGCC, SMIM40, PCDHGA11, CASP2, EML3, PTPN6,
TBX5, PRDM14, TEX13A, GABRA4, ATP11B, DOC2A, APOL5, PRKX, FZD1, FKBPL, CD200R1, RPS6KA6, ZNF362, CCL2, DFFA, GPR85, P4HTM, DENND2D, ZBTB3, FBXL12, MAST2, ARPIN-AP3S2, FGF5, TAS2R3, SORBS3,
RTN2, DMTF1, DBF4B, UNC13A, NMBR, IMPG2, BAMBI, SH3BP5, ZNF250, ADGRG1, MYCL, GRIN2A, DCAF4, PTGS2, H2BC21, CHST4, DPH2, SPATA7, RFTN1, GNAT2, KIT, TESK1, PRR15L, COLEC10, STARD8,
TDRD12, NFATC4, GHRH, PLA2G2F, AURKB, MOCS1, RAI14, EXO5, GBA3, AIPL1, AANAT, KCNK5, UGT1A8, DYRK3, P4HA2, CYSLTR1, EFNB3, SLC35A1, RAB11FIP2, WRNIP1, PRKG1, FRMPD4, ARHGAP8, SLC16A2, DPYSL3,
CALCRL, PRRG3, POLH, NHERF2, USP27X, FAM246A, JCAD, FAABTP, APOBR, PLA2G2E, HAO2, GINS4, TSC22D3, SOCS2, SRI, ZBTB48, CSNK1E, SCN4A, KIF26B, TAB1, PRKAG2, LGALS13, CAB39L, HDAC9, S1PR2,
AP4E1, KCNE1, TENT4A, GPR132, COL4A1, GHSR, LYN, POU4F3, TACR3, POU6F2, CRX, CACNB3, GABRR1, TP53BP1, CDC42EP3, ACVRL1, COQ8B, NALF1, SLC19A3, MMRN2, RDH16, NVL, KCNAB3, ALAS1, OXCT1,
DNAI4, SLC9A3, FETUB, TRPC6, VGLL1, PAF1, SARM1, ZKSCAN4, FSHR, PTCD2, IKBKB, ADRA1B, ZNF500, PRTN3, NEUROG3, KCNS3, HSPB3, DGKA, LRRC19, DIPK1A, MAGI2, AQP8, HCRTR1, INSIG1, COL19A1,
AP3M2, ABCC8, RASL10A, TNFRSF11B, KIAA1614, BEST2, RPA4, NXPH3, DNAJB5, RTL8A, GFOD1, KRTAP2-3, TAS2R4, CAPN9, KDR, GRB7, SCRN3, OPN1SW, CINP, NPR1, TRHR, CDH9, PSMB10, SSTR4, SLC1A7,
NPVF, FST, CAMK1D, OPN1MW3, DGKB, PCLO, RECK, RAB21, HTR6, GPR50, TBXA2R, WASHC5, BARX1, ADCYAP1, HTR1E, CRMP1, PRAMEF10, AKT3, OR10H3, ADIRF, PRDM9, INTS3, PIK3R5, AP3B2, CACNA1F,
TRIM46, P2RY4, TMEM259, CDH12, RASA2, JHY, CCRL2, TULP2, DRD1, SEC14L4, SLITRK2, RUSC2, ARMCX1, RASL11B, CRABP1, CACNA1C, IL37, SYT13, HCN4, DAGLA, LGALS12, IMPG1, KIRREL1, RHBDL1, TAS2R9,
ANXA1, VTCN1, SPRYD7, PITPNM3, ANO2, KCNJ5, JAG2, PDE12, HRK, CDC50B, DENND1B, CLEC5A, GPR173, EPN3, GRAPL, PAPOLB, RBM41, USP53, EXD3, GLYAT, TRIM22, SAMD4B, KAT6A, KIF24, KCNH6,
PURG, GUCY2F, CTSD, GNAT1, NT5E, TAS2R10, MASP1, INA, GJA9, PSME3IP1, GRIK4, PCDHA9, CHRM2, CA4, BHMT, USP29, SLC75A1, GPR176, PDE6H, STXBP5L, EHD2, SCN3A, SLC10A1, MLLT1, CRB1,
KIAA0408, MBTD1, TRIM2, NR5A1, CYP2A7, SLC2A4, KIAA0930, SLC6A12, PLA2G1B, NGB, SYNPO2, CALM3, HABP2, OR1A2, DUSP4, OMP, POLR3C, GJB5, ZFR2, IFT27, C5AR2, CCDC30, KIR3DL1, TREM2, SYN3,
CDC45, CNGA1, WDR46, GPLD1, RNF186, SSTR3, FILIP1L, MYBL1, PGAP4, MLLT11, GYS2, GNAT3, DYNC2H1, CPSF4, CCDC71, IFT140, ENTREP2, QPCTL, ADAP2, POLM, CAMKV, ELMO3, LIN37, VENTX, TAPBP,
NEU2, SLC2A11, TEX15, PARP6, CRYBB1, TMEM40, LIMS2, PTHLH, MOB3B, GJD3, GPR32, THSD4, ATP8B3, PPP2R5A, SOX18, ZBTB44, MAP7, PLSCR1, DLK2, PDZD7, EPHB1, ZNF235, CDC20, DCAF13, STX4,
ECHDC3, HSFX2, PTPN1, CNKSR2, ZNF440, RASAL1, PRKCE, FJX1, CHAC1, PCDHGA10, HTR3B, ZNF623, NTN1, TIGD6, AQP7, MYLIP, TNFAIP8L2-SCNM1, CRYGA, NIPSNAP3B, FLT1, CRYBA4, GALR2, LRRK1, ROBO3, ZNF780B,
ZBED2, RRH, PNMA3, SH3PXD2A, MAGEC3, LTBP4, RAPGEF1, IGFBP2, RAPGEF4, PCK1, SYK, EFCAB14, MMP23B, ACTL6B, IL10RB, ZNG1A, TMEM35A, PEX11A, ANXA9, CAPN1, STON1, MAGIX, VSX1, GPC1, TCEANC2,
RNF17, TSKS, RAVER2, IFNA5, FCN2, PCDHA6, OR2B2, TAS2R16, KIAA0319, BMP10, BMP8B, DUSP11, ECM1, NOPCHAP1, HIC1, NHLH1, SNX13, TAPT1, GPR153, VAV3, CA7, CARD9, GUCY2D, OR10J1, ASH1L,
EDN2, FBXW10B, TMEM8B, ANGPTL3, XDH, CABP5, HSF2BP, PRMT8, NDUFAF5, IFNW1, GUCY1A2, HAO1, CXCR4, ARHGEF7, ZSCAN9, CELA2B, HLX, SEMA6B, SYP, CYP2A6, KIFBP, IL3, AZU1, CPLX3, NYX,
FGFR2, EFNA2, SIGLEC6, B3GALT1, RPS6KA1, ST7L, MACO1, AGAP2, RPE, SLC22A2, ZNF141, EMCN, IL3RA, LDOC1, SIGLEC9, PRRG4, CYP27B1, FOS, MLNR, SNPH, CDX1, ELL3, KCNA1, POU4F2, DKK3,
CHRM5, PTPN7, GABRQ, OR1G1, FGF18, GIPR, KCNB1, PTPRB, ETV3, MYH15, SYN1, FOXG1, ATG10, SUGCT, SEMA7A, SLCO3A1, SPI1, INSRR, RPS6KA2, WNT7A, TCP10L, RDH5, MCHR1, KRT3, ADAMTS12,
CDKL3, H2BC17, DRC11, OTUD7B, DCUN1D4, MYBPH, MAP7D3, OGN, GARRE1, THRB, SHH, SOX14, TRIM49B, SCRT1, RXFP3, OR5I1, ANKRD6, KRTAP9-9, KL, RIC3, UGT1A10, TLN1, TES, ST8SIA3, CIBAR1,
PTPRF, TAS2R13, PRELP, RGL4, ZBTB7C, MAPK11, PSORS1C1, NPY4R2, ANKRD40CL, TRPC5, CRHR2, C2CD2, CCDC144A, SPON1, TEP1, COPZ2, ARFGEF1, NOVA2, BCL11A, OR3A2, TAF1B, MYO16, NPBWR2, GRM7, PNLIPRP1,
MYCT1, LPA, OVOL3, GRIK3, GLRA3, MSTN, OR2F2, ENTHD1, JPH3, GNL1, RAB3B, SLCO4C1, KMT2D, LTC4S, GALNT8, LOC124900193, H2BC6, SLC5A3, MSN, OR2J3, PGBD5, GJA5, ZNF286A, E4F1, BCL2L14,
PCDH12, TIMM50, IL2, ACVR2B, PTMS, EMX1, ASCL2, TBC1D22B, POU3F4, GDAP2, CKMT1A, CYP17A1, KLK15, ZNF132, DTX4, TFAP2A, ALOXE3, GPRASP1, MGAM2, TP53BP2, ACOXL, KCNA10, CCDC57, OSGIN2, TNFRSF10D,
TBC1D17, MAP4K2, FLT4, FGF12, TAF13, S100A5, SLC34A1, RTL10, FAM131B, FABP3, FOXJ3, IL9, TEX12, DENND3, KCNH1, IFNA1, PPARD, SLC25A30, ZBTB18, NEUROG2, SCN3B, DTX3, AKR7A3, CACNA1G, SCN8A,
PRODH, DUSP21, BTBD8, XRCC3, PAX1, GLT8D2, INHBC, OR7A10, GPRIN1, SRR, PYDC1, RHEX, TULP1, ARHGEF9, ALX3, POLR1D, CASS4, GJA3, HPCAL4, KRTAP5-3, FOXJ2, GPALPP1, ADAMTS7, MEF2C, GNA15,
SIRPA, CASP10, SLC3A1, FSCN2, NPHP1, CAV1, LRRC17, CPLANE1, SPAM1, PTPRN, GCNT4, RBM8A, DOT1L, MED8, KRT37, CHST1, DDO, KCNAB1, AIFM2, ACSM2A, CDH8, AMELY, GABRB2, PLXNB1, CYB561,
KANSL1L, CRYGB, NOTCH4, GLRA1, G6PC2, GABRA3, WNT6, PACC1, ZNF471, ZNF839, RYR2, INHBA, NECTIN1, GDAP1, RIPK4, DCX, PRSS50, INSM1, ADRA1A, RFX3, NOX3, CRELD2, RCVRN, HPSE, PROP1,
TOPBP1, DNAJC28, GNRHR, RGPD1, IFNA8, YPEL5, L1TD1, THAP10, RBFOX2, IFNA16, F2RL2, LAIR1, OR3A1, PDE6C, CHRNB4, RFPL1, PTGIR, TRO, ANP32D, SLC16A8, TCF7L1, SLC25A28, UCP1, EPB41L4A, IQSEC2,
HTR7, MTMR1, CAMSAP2, CSDC2, GPR63, GPRIN2, BEGAIN, ZNF257, TAGLN3, LRRTM4, THPO, GPR87, GK2, RNF115, GRM6, KCNJ14, ZNF345, LRRC49, KLF8, POGK, RBPJ, KLF7, ASCL3, DYRK1B, SZT2,
MC3R, IL22, SLC17A4, DNAH2, BNC1, PXDN, TCL1B, FBXL2, CCND3, CDCP1, CTNND1, DRD3, SLC13A1, ITGA5, XCR1, NGRN, SPSB3, CYP4B1, ARHGAP25, MC4R, PLEKHA2, LINC02210-CRHR1, RPE65, KRT9, ADAM30,
TFPI2, GPR68, SBDS, GABRA5, PTPN14, SOX21, H2BC15, OCM2, MROH9, ABLIM3, HOXD12, ATOSB, RASA3, KCNMB3, CAPN11, MAU2, OR2J2, PTPRT, KIF17, CDHR1, ZNF343, AMPD1, CRLF2, LMAN1L, EPS8L1,
NIPAL2, ATP6V1B1, POU5F1, INSL6, TBX4, PTTG2, IKZF4, PKD2L2, NHERF4, ZG16, H2BC3, STAP2, MMP27, IFT54, GMEB1, ZNF234, ATP2A3, ZNF80, IFNA7, OR3A3, BRSK2, ZNF81, WDR91, SIGLEC8, BICRA,
BTC, ARL15, PTP4A3, AKR1C4, TRANK1, STARD5, RIMBP2, OR2C1, GNA14, NOX1, KIF5A, IFT22, ZFPM2, ZNF157, TSPAN2, MTM1, PI4K2A, TAAR5, ZNF34, ATP2B3, ZFP36, PSPN, CENPQ, ORC3, RHBDF1,
AMELX, SPATA6L, RBPJL, PCDHB8, ANGPTL2, S100A4, AVPR1A, CCT8L2, FCRLB, TEC, LEFTY1, PNLIPRP2, ZFYVE21, HTRA1, PWP2, MTNR1A, GRIN2B, DIAPH2, HOXA2, AKAP5, GRM5, PPARA, GFM1, IFT38, SOX1,
AOC1, MAPK7, CBR1, ATG2B, ESR2, JUN, CCL7, CHD6, UBR7, LRFN3, LAMB4, INPP5B, PCDH11X, CALCOCO1, LINC02854, SORCS3, CDHR5, ZNF804A, CFAP43, ENPEP, ZXDB, CRABP2, A4GNT, ADCY2, MEST,
OR1D4, ADCY9, PRDM5, COL4A6, TBX1, ZNF557, EPX, TMEM158, HTR1A, KCNK13, CHN1, TNFRSF4, CCNH, SPATA17, AVPR2, VEGFA, CDX4, EHD4, DGKE, KHDRBS2, CRYBA2, TEK, ZNF214, ONECUT1, CRIP2

Decreased expression (903):
IARS2, SLC7A5, PCCB, SLC25A13, ZNF586, PPP2R3C, CD58, TARBP1, RNASE7, TRAPPC3, TIMM9, DSG2, YTHDF1, ENOPH1, ARFIP2, LRPAP1, CRYZ, PUF60, ETFB, NFKBIA, MRPS16, EAPP, ABCB6, FASTKD5, SLC35B1,
GALE, AMDHD2, AFG3L2, CASP7, G3BP1, SNX6, ANXA7, ADI1, UGDH, STAMBP, HACD3, PCNA, CHPT1, LDHD, ANKRD10, CDC25B, CASP3, CD320, PCBD1, CASC3, B4GAT1, CCNB2, THAP11, PYCR1, CNDP2,
GNAS, TSPAN6, PRCP, CDK7, CMC2, PROS1, ACOT9, NCK1, CHMP6, RPS4Y1, FKBP3, MRPL12, IDH1, PKIG, TSKU, YME1L1, STK25, CLTC, GTF2A2, CDK1, ATP6V0B, TCTN1, DAG1, IQGAP2, MRPL19,
TWF2, GRSF1, VPS26A, CIRBP, PGAM4, PGM1, PEBP1, PLEKHJ1, LGMN, PSMD10, ODAM, ATOX1, KLHL21, ASCC3, DCK, SPAG4, TXNRD1, STAM, FOSL1, VAPA, MBNL3, DYNLRB1, TSPAN4, LSR, TRPC4AP,
COQ10B, ADO, RTRAF, KRT10, CHMP4B, COCH, ATP1B1, FPGS, GLRX, HAPSTR1, BNIP3, RPS29, BLMH, ZDHHC6, RPP38, YTHDF2, CCNA2, BCL7B, BST2, DRAP1, GMPPA, BLVRA, VAT1, KDM3A, APOA2,
MELK, MRPS7, SELL, ABL1, CENPN, IDE, NCOA4, PIP4K2A, PLIN3, ERH, KIF14, PRPSAP1, GTPBP8, ECHS1, NUP43, SCAND1, CPPED1, IBTK, LAMP2, PIP5K1B, SLC19A2, PLS1, PRR7, UBE2D1, ASPSCR1,
RFK, SACM1L, CCDC59, ISCA1, RAB5IF, DENR, RELB, GALNT1, MRPS2, TIMM23, PSME1, ATP5F1A, CDC123, ELAVL1, NFIL3, NARS1, AGA, ZNF593, STAT1, RPS27A, NNT, NCOA6, BCAS3, FER, COL9A3,
C1GALT1, MARCKSL1, MICU2, EXOSC9, RPS27, MAGED1, COMMD3, ADNP2, SMIM10L1, NOP56, MGST2, SOAT1, DYNLL1, RPL6, MPPE1, SRSF9, PPM1H, DDX5, LRBA, PPID, EMC8, BUD23, RFC2, RHOF, HACD1,
DDX6, DENND5A, DBR1, RPS3A, PTER, RRAGA, ETV4, DDX54, ALDH18A1, TRIB1, GPC3, HSD17B11, TOMM34, PCMT1, UBE3C, RPL7, GLOD4, CDK2AP1, MICALL1, GTF2H5, UTP18, RBBP4, MAPK1IP1L, EEF1A1, CCDC90B,
CEMIP2, TMEM268, HDAC1, RPN2, SNAPC1, ATP6V1G1, ARL6IP4, PPP1CA, SAMM50, NUP37, EMID1, RPS4X, AHSG, COQ2, COPB1, RPL41, SDAD1, SKIC2, POLR1A, IST1, RPL32, TMED3, NHERF1, RPP30, LRRC20,
ATIC, MID1IP1, PRPF18, CNIH1, ATP6V0E2, ENDOG, APOA1, JPT1, ASXL1, RPS10, ALG6, CHST11, FAM216A, POP5, TRAPPC12, LAMTOR5, RPL27, STUB1, SELENOF, PTGES3, SNRPB, AAR2, LGALSL, TMX1, MRPL42,
EEIG1, ID2, RPS13, METTL9, DHRS2, DDX10, PCK2, RPL7A, TTC27, UROS, POLR3D, COX17, RPL37, APOE, RPLP1, NEDD8, PRDX4, RPL23A, LYRM1, RPL9, ATMIN, RPS17, SEMA4D, FTL, SEC23A,
RHOB, TAGLN, RPIA, HSPE1, RPH3A, MRGBP, GLB1, NAE1, ANXA5, MRPS35, PSMA4, SNRPF, GCSH, CRTAP, NAP1L4, TFB1M, CDK6, CCT7, RPLP0, HMOX1, RNF114, ERP29, RPS18, TSG101, MAPK6,
LBR, RPS12, MAP3K4, SORD, USP7, MRPL23, RPS23, ACTG1, CDK4, THAP12, MRFAP1L1, PMPCA, SLC39A6, WSB2, AKAP8, NDUFB1, CPVL, HMGA2, IER3, ARL6IP1, RHOT1, PIK3R4, CRY1, IFT25, WDR12,
TMEM38B, LTF, SDHC, SLC2A8, UBE2C, IDH3A, DNAJC10, BECN1, AGMAT, HAT1, POLR2G, ERO1A, RXYLT1, RPS6KC1, ATG9A, TLCD3A, MTCH2, KANSL1, RAN, HEATR3, FRG1, MYL6B, RPS15A, CTTN, RPS6,
PTP4A2, LY6D, ZBTB11, EIF4E, YRDC, RPL39, CASK, NIPSNAP1, GET1, CCT4, NECAB3, COX8A, RPS27L, FBXL4, COX15, RELN, TSNAX, USP1, NDUFB3, NPC2, CD151, YTHDF3, SLC6A14, AXIN1, EED,
HSPA8, LRRC47, TESC, S100A13, ARHGEF3, RPL26L1, MACROD1, ATP6V0C, MAPK13, TXLNA, SMAD2, GCH1, MTPAP, CBX3, SBNO1, HNRNPF, BDH1, ITPA, URM1, KDELR2, NDUFC1, CTNNAL1, TXNDC5, CARM1, VSIG2,
ATAD2, SLIRP, DKK1, TACC3, TALDO1, SPHK1, SLC35F2, CNPY3, ECI2, PMF1-BGLAP, CNPY2, SGMS1, ALG8, RWDD3, COMMD1, CSTF1, OAZ1, KIAA0232, ATP5IF1, TRAPPC2L, FUCA1, FXN, CBLL1, HACD2, RALB,
WDR82, MAD2L1, CRYL1, TMEM11, APPL2, ATP5MF, MMP24-AS1-EDEM2, MSL2, NUP85, DNAJB2, PRDX1, CTSL, SRPRB, SLC31A1, TFAM, ITIH2, LANCL1, MAGEA1, GSTO1, TPT1, ARPC5L, PPA2, HLA-DMA, SIAH2, UTP20,
AGTPBP1, ANAPC1, PPIA, DOLK, RPL30, SRSF3, CRADD, PSMB1, CRLF1, SEPTIN6, SKIC8, GRWD1, ZNF761, SNX5, CRLF3, RPL36AL, NUBP2, RPS24, PSMG1, TCEAL4, TMEM33, MSL1, HEXIM1, ADAM10, MUL1,
NME4, CHI3L2, SDHB, RPL21, ARHGAP12, MEAF6, CHCHD3, RPL13A, ERBB2, TBX2, OLA1, PTGDS, S100A9, PSMA6, ASAH1, NUP98, MTG1, LOC128031832, SLC3A2, POLA1, PSME2, RPL36, SLC25A46, DCLRE1A, APOO,
ABCE1, ANP32B, PRPF19, KIF2C, MAP2K3, PHYH, RPS8, STXBP2, UQCRQ, IDI1, RPL11, PFAS, REEP5, MED28, SRSF8, USP22, PANK2, DHRS7, ICAM3, MLEC, RANBP9, PLAGL2, TOM1, PLCG1, PTPN12,
IGFBP1, EIPR1, COPS4, SERPINA3, NOLC1, HBD, SLC39A4, RAB4A, MNAT1, MTERF3, SEC61A1, PDF, PPIF, PSMC6, CAPZA2, UQCRC2, RPS2, CDC6, JADE1, TUBB4A, RPS15, ATP1A4, AIMP2, PSMA3, GRAMD1B,
MTX1, ADGRE1, NPR2, PRNP, MED24, SIX1, CCNE1, TMEM135, RAP1GAP, SLC4A1, PYGL, ZAP70, PRMT1, GABPB1, RETSAT, TIMM8B, SF3B5, SGCB, COMMD3-BMI1, PIGH, GOLPH3, GYG1, TM9SF3, ERAL1, GTF2IRD1,
KEL, KIF20B, LSM6, AASDHPPT, BLM, TUBA1B, COLGALT2, HSPA14, DPM1, CD99, GALNT2, COX5A, ZNF443, EIF3I, ZMYND11, EPHA2, LOC112694756, RNMT, SLC41A3, LOC128125822, SEC23IP, PTGES, PLOD3, SNRPE, TRAPPC4,
RPL27A, GLTP, RCHY1, SEC61A2, TSPAN14, CYTH1, SPCS2, GYS1, DCTD, ATP6V0E1, IMPA2, C1S, CDKN3, RPS26, HAUS4, OTUD3, UAP1, ZNHIT3, ANAPC15, ABI1, TIPIN, TBC1D3G, PLOD1, PAQR6, CCP110,
TMEM185B, KIF5C, KIN, GMDS, RNF113A, ASF1B, ABHD4, UNG, GEMIN2, GDE1, GPN1, DOLPP1, DDRGK1, BABAM2, SLC25A3, IGFLR1, WTAP, CCL18, CCDC86, HNRNPH2, MPHOSPH9, POLDIP2, HAS2, ITGB3BP, GOLGA3,
GNG5, MEMO1, NQO1, SLC2A6, NPTN, MRPL44, NPM1, RAB22A, SEC23B, SMG8, ZNHIT6, LRIG1, RPL34, YARS1, CENPU, SEPHS2, SQSTM1, PUS7, SCAMP4, MAP1LC3B, CSE1L, UBE2N, SEC16A, SCARB1, DAPL1,
ATP5F1E, MYL9, POTEF, NDUFA1, POLR2L, COG7, UQCR10, ANXA3, OXA1L, SMG5, EDF1, NUTF2, R3HDM2, IFT52, CARMIL1, DDB2, PDSS1, RPS11, UBE2E1, TIMM13, HSF2, SUB1, SNCA, TPM1, RPS25,
SAC3D1, SRP54, SNRPG, CST3, FECH, RAI1, HSD17B10, TLE1, UQCC1, RSAD1, UAP1L1, USP14, NOAZFP, DNAJC9, RMDN1, CPNE1, MRPS33, PCBP4, NELFCD, CPOX, TNFRSF10B, ORC6, MPZL1, CCDC6, RPL17-C18orf32,
TPCN1, ZNF518A, IL6, SNRPD2, IFI30, SEPHS1, TMEM134, RBM14-RBM4, TYR, RAB9A, KLHDC2, CTDSP1, HIBCH, TRIAP1, SUMF2, GNPDA1, ATP5PD, SLIT2, TAF11, DERA, SLC25A36, ZDHHC7, TSPYL1, PRPF4, SEH1L,
WDR11, LSM4, SPG21, SLF2, IMPA1, B3GAT3, FIS1, EMC6, GAA, RPS6KB2, PITX1, MIS18A, UBE2K, RBBP7, LAGE3, NDUFA3, SOCS6, CHKA, PAAF1, PMP2, RPL35, FKBP14, KIF5B, TBP, ITGB5,
LAMTOR3, SLC16A6, USP33, KIF1B, PCIF1, PPARGC1A, SMCO4, ASDURF, SLC35A5, PABPC1, ARL6IP5, ZBTB24, TMEM208, DSN1, NRBF2, NOC3L, MEX3C, TEX264, ALAS2, RFWD3, ATP5MC1, LPGAT1, PSMD3, IKZF5, ATP5PB,
PAFAH1B3, XYLT2, CCT3, INPP1, RALGAPB, PWP1, ARHGAP19, GCFC2, AKR1B10, SNRPC, PLA1A, ISCU, DDB1, TUFM, TARS1, NCK2, DMAC2L, MSX1, CTR9, SF1, SRPK2, ITGAE, ARF6, ESF1, ANKRD17,
NDUFS1, RBM4, SNRPB2, KYAT3, ANAPC5, DMTN, HNRNPR, S100B, GLRX2, MBIP, E2F6, TIGAR, PTMA, CTCF, RPA3, TXNL1, PPFIBP2, ABHD3, COQ3, NDRG3, NFS1, HDAC2, PEX10, TMED1, SLC25A37,
LAIR2, SELENOP, KIFAP3, HOOK2, SGPL1, CXCL5, AP5S1, CHSY1, ODF2, NPC1, MRPL46, XPO6, PPP1CC, BCL11B, TSC22D4, RPS7, PFKP, NIT2, COA3, XPO1, SAV1, GPN3, SUPV3L1, PSMD7, ERBB3,
SERPINB4, SMARCA4, CAPN7
